TWIST1 OE MOUSE GSE50002 CREEDSID GENE 1075 DOWN
Mus musculus (genes given as human orthologs), ChEA3 benchmark signatures

Content: genes that go down after a single transcription factor is knocked out, knocked down or overexpressed (GEO study)

Genes (176):
FBLN2, HOXC8, TNNT2, KRT23, CTNNBL1, HMGCS1, PLS3, LGR6, SERPING1, NUBP1, SNORA31, CPN1, PADI3, PIM1, VDR, LOXL3, SH2B2, MGP, NDUFAF4, TNFAIP3, KIFC3, CFTR, KCNN4, APCDD1, MIR27A,
NPY, ELMOD1, CDCP2, CXCL2, ACTA1, GML, SMAD7, DHRS9, SLC20A1, FXYD5, TMEM40, TOM1, DOK1, ITGA5, SPARC, CXCL1, NFKBIZ, SERPINE1, KALRN, TGM2, CMTR1, PPBP, ARF4, PTGS2, DONSON,
CXCL5, MINDY3, CCK, LHPP, CLCF1, SDC3, PFKFB2, CHST1, MCC, AIF1L, ADGRA1, ALDH1A3, MUSTN1, LAMB3, MSMO1, ADGRF4, OLFML3, PADI1, TRIM44, BCL3, SMARCD3, NUBP2, ELFN1, CLDN1, IRF1,
ENDOD1, STEAP4, GGCT, SLC25A10, RRP12, SNORA33, ITGA2, GNB4, SDC1, TMEM171, SLURP1, ANXA8, GCNT3, S100A16, NPNT, EXOSC2, ASB17, TCF19, SBSN, KRT15, PLAC8, IGSF11, KRT13, KRT17, SLC35E1,
LTV1, TMSB4X, DPEP1, KIRREL1, SELL, NIPAL1, MSLN, EDN1, GRWD1, NFKBIA, RASA3, BOP1, KRT19, TRMT61A, CYP1B1, ANK1, LFNG, PADI2, SCGB1A1, MAP2K3, GET1, RCC1, WDR4, P4HA3, POSTN,
KLF10, CDSN, H1-1, CRTAP, TIMP1, SULF2, CNN2, EMP1, ADAM22, CHST11, NFKBID, CLTB, FEZ2, MRPL36, COQ3, RNASEH2A, HAVCR2, MRPS26, KRT6A, FLNB, STAT1, KRT14, GPD1, CCND1, CNGA1,
MIR23A, EFNB2, OTUD6B, EMP3, DHRS7B, TRIP13, CCDC124, ADAM8, IL33, CCNE1, TSPAN4, RFLNB, GJA1, ABCA1, UBE3D, ECM1, FOSB, ANGPTL2, MYO1C, HOXC4, KRR1, SPNS2, MAGEB4, NGF, SYT13,
SARDH
